TMEM179B
Homo sapiens, CM4AI KOLF21J CRISPRi Gene Perturbation Atlas, Harmonizome

Up-regulated genes (248):
ABHD15, ADH1A, AKIP1, ALOX15B, ANGPTL5, ANGPTL8, ANKRD33B, ANKRD39, APOO, AREG, ARK2C, ARL14EPL, ASAP1, ASCL5, ATP5ME, ATP6V0A1, ATP6V0D2, BHLHA9, BHMT2, BMPR1B, BSPRY, C11orf97, C1GALT1, C20orf144, C6,
C6orf58, C8orf89, C9orf152, CABS1, CACNA2D4, CACNG2, CAMKMT, CATSPERZ, CCDC9B, CCL22, CD226, CDCP2, CDRT15L2, CELA1, CFAP299, CFAP65, CFHR4, CHRNB3, CHSY3, CIMIP7, CLCNKA, CLDN16, CLRN2, CMC1, COPG2,
COXFA4L3, CPA3, CPED1, CPLX1, CPNE8, CREG1, CRYBA1, CSRP3, CT47C1, CTF1, CYP26C1, CYP4A22, CYP8B1, DDC, DHH, DHRSX, DHX35, DKK1, DRGX, DUXB, DYNAP, EDC3, EIF2B1, ELF4, EOMES,
ESAM, EVI2A, EXOC3L4, FGB, FGR, FIMP1, FNDC7, FRMD4A, GADL1, GBP3, GDF7, GGT6, GJA5, GJB1, GJB3, GJB4, GJD2, GLOD5, GLYAT, GMEB1, GNGT2, GPBAR1, GPR149, GPR4, GPT,
GRIA2, GRK1, GSC2, GSTO1, GTSF1, GUCY2D, HMGCLL1, HOATZ, HORMAD1, HTR3C, IP6K2, IRAG2, ITGA8, ITGAL, ITGB7, KCNE2, KCNJ15, KCNN2, KIAA1671, KLHL33, KLK7, KRI1, LAMP3, LGALS14, LGSN,
LHFPL7, LOC124903372, LPA, LRP1B, LRRC24, LY96, LYRM9, MANSC4, MAP3K5, MDM2, MECR, MERTK, METTL8, MEX3A, MMP12, MRE11, MS4A6E, MTO1, MYBPC3, MYH4, MYLK2, MYO7B, NAA11, NCBP2AS2, NEUROG3,
NKPD1, NKX6-1, NMUR1, NPIPB8, NUDT13, OOSP3, OPRL1, OR2AG1, OR2L2, OR3A1, OR51L1, OR52N5, OR5H15, OR8A1, PAX8, PCDHGA3, PDE5A, PEAK3, PLA2G2C, PLAAT2, PLIN5, PLXNB3, POU3F2, PPP1R14D, PSMA6,
PSME3, PTRHD1, PTTG1IP, PXT1, PYGL, RASSF10, RBM24, RCAN3, REC114, REXO5, RGS11, RIIAD1, RIMBP2, RNASEL, RPEL1, S1PR5, SAMD11, SARNP, SCIN, SCRT2, SDSL, SEC14L2, SEPTIN14, SERHL2, SERPINA12,
SET, SHROOM4, SLC15A5, SLC25A1, SLC30A6, SLC6A1, SLC6A4, SMARCA1, SMARCB1, SMIM38, SOWAHA, SPAG6, SPOPL, SPRN, SRC, SULT2A1, SUMO1, SYCP2, TAS2R13, TBX21, TEX48, TF, TGFBR3, TGFBRAP1, THEM6,
THSD1, TLR6, TMCO2, TMEM176A, TMEM52B, TNFSF13B, TPM4, TRIM15, TTC13, UGT2B7, UNC45B, WDR64, WFDC9, XKR3, ZEB2, ZNF257, ZNF469, ZNF569, ZNF587, ZNF726, ZNF80, ZPLD1, ZSCAN18
